Doxycycline T-ALL cells 600 mg-kg 3 days GSE54447
Mus musculus, Enrichr library RNA-Seq Disease Gene and Drug Signatures from GEO

Study: GSE54447
Set type: genes differentially expressed between conditions of a GEO RNA-seq study
Resource: http://www.ncbi.nlm.nih.gov/geo/

Up-regulated or higher (493):
Bltp1, Aak1, Abhd8, Ablim1, Abtb2, Acap1, Acp5, Actb, Actg1, Actn1, Actr2, Actr3, Adam10, Adam12, Add1, Add3, Adgre5, Aff1, Aff4, Ago2, Akap13, Akna, Ankrd11, Ankrd13a, Ankrd44,
Anxa6, Ap1b1, Ap3s1, Arhgap30, Arhgap4, Arhgap45, Arhgdib, Arhgef1, Arhgef6, Arid1a, Arid2, Arl6ip1, Arpc1b, Arpc2, Arpc4, Arpc5, Atf7ip, Atl2, Atp1b3, Atp2a3, Atp6v0a2, Bcl11b, Bcl2l11, Bin2, Birc6,
Bptf, Brwd1, Btg1, Btg2, Calm1, Camk4, Cap1, Capn1, Capza1, Carmil2, Cbfb, Cbl, Ccnd3, Ccng2, Ccni, Ccnl2, Ccr4, Ccr9, Cd164, Cd2, Cd247, Cd27, Cd28, Cd37, Cd4,
Cd5, Cd52, Cd53, Cd6, Cd84, Cd8a, Cd8b1, Cdc42, Cdc42se1, Cdyl2, Celf2, Cerk, Cfl1, Chd2, Chd3, Chd4, Chmp1b, Cic, Clic1, Clspn, Cmtm6, Cnn2, Cnot6l, Colq, Coro1a,
Coro7, Cotl1, AIM1, Csnk1a1, Csrp1, Ctbp1, Ctcf, Ctsb, Cux1, Cyb5a, Cyrib, Cytip, Macir, Dap, Dazap2, Ddit4, Ddx17, Ddx3x, Ddx5, Ddx6, Def6, Dennd2d, Desi1, Dgka, Dgkd,
Dgkz, Diaph1, Dnah8, Dnajc3, Dnm2, Dock2, Dock8, Dusp10, Dusp11, Dusp2, Dzip1, E2f2, Eaf1, Edem1, Egr1, Ehmt2, Eif4g2, Elf1, Elk4, Emb, Endou, Eno1, Ep300, Epas1, Epb41l2,
Ephb6, Eras, Erbin, Esyt1, Etnk1, Ets1, Ets2, Etv3, Evl, Ezr, Fam107b, Fam168b, Fam78a, Fermt3, Flna, Fmnl1, Fmnl3, Foxo1, Fryl, Ftl1, Fus, Fyb1, Gabpb2, Galnt6, Gatad2b,
Gdpd3, Gimap4, Gimap6, Gimap8, Gimap9, Glcci1, Atp6-ps, Gm28438, Gm29216, Gm45062, Gm5641, GM9864, Gnai2, Gnb4, Gnl3l, Gramd1a, Grap2, Grb2, Grk6, Gsn, H2-D1, H2-Q2, H3f3a, H3f3b, Hba-a1,
Hbb-bs, Hcls1, Hdac1, Hdac7, Helz2, Herc1, Herc2, Hipk1, Hivep2, Hjurp, Hmgb2, Hmgn2, Hnrnpa3, Hnrnph1, Hnrnpul1, Hp1bp3, Id3, Ifngr1, Ift80, Igsf23, Ikzf1, Ikzf2, Ikzf3, Il12rb1, Il16,
Il2rg, Il6st, Impa1, Inpp5d, Iqgap1, Itgal, Itgb2, Itgb7, Itk, Itm2a, Itm2b, Itpkb, Jak1, Jak2, Jakmip1, Jpt1, Jup, Kcnf1, Kcnn4, Kdm4a, Kif21b, Kif5b, Klf13, Kmt2c, Kmt2d,
Kmt2e, Lamp1, Laptm5, Lars2, Lasp1, Lat, Lbh, Lbr, Lck, Lcp1, Lcp2, Lgals9, Limd2, Lipa, Lmo4, Lrp10, Lsp1, Lyst, Lztfl1, Macf1, Man1a, Man2b1, Map3k1, Map4, Map4k2,
Map4k4, Mast3, Maz, Mbnl1, Mcl1, Mdm4, Med13, Mical1, Midn, Miga1, Mki67, Mknk2, Mllt6, Mob3a, Mrtfa, Msn, mt-Atp6, mt-Co2, mt-Co3, mt-Cytb, mt-Nd1, mt-Nd2, mt-Nd4, mt-Nd4l, mt-Nd5,
mt-Nd6, Mtmr12, Mxd4, Myh9, Myl12a, Myo1g, N4bp2, Nav2, Nbeal2, Ncapd2, Nckap1l, Ncor1, Ndrg3, Nedd9, Nfatc3, Nherf1, Nin, Nipbl, Noct, Npc2, Nr4a1, Nrip1, Nsd3, Nsg2, Oga,
Osbpl8, Oxct1, P2rx7, Pak2, Pbrm1, Pdcd4, Pde3b, Pecam1, Pfn1, Pik3r1, Pik3r3, Pip4k2a, Pitpnm2, Plec, Plekhg2, Ppp1r16b, Ppp2r5c, Ppp6r1, Prkacb, Prkar1a, Prkcb, Prkcq, Prrc2b, Prrc2c, Psap,
Psd4, Ptbp3, Ptk2b, Ptpn22, Ptpn7, Ptprc, Ptprcap, Purb, Pycard, Rab3gap1, Rac2, Rad21, Rap1a, Rap1b, Rapgef1, Rasa2, Rasal3, Rasgrp1, Rb1, Rbbp4, Rbl2, Rbm3, Rbm39, Rbm5, Rcbtb2,
Rcsd1, Rftn1, Rgs10, Rhoh, Rinl, Rmnd5a, Rnaset2b, Rnf145, Rorc, Rpa1, Rps6ka1, Rrm2, Rtn3, Sash3, Satb1, Scarb2, Scd2, Serinc5, Sesn3, Setx, Sf3b1, Sgip1, Sh2d1a, Sh2d2a, Shisa5,
Skap1, Sla, Slc26a2, Slc38a6, Slc43a2, Slc44a2, Smad3, Smarcc2, Smc2, Smc4, Smchd1, Smg1, Son, Sox4, Sp100, Spcs2, Spint2, Sptan1, Sptbn1, Srebf1, Srebf2, Srsf5, St3gal2, St6gal1, St8sia1,
Stat1, Stat5b, Stk10, Stk17b, Stk4, Stmn1, Sun2, Surf4, Suz12, Tcf7, Themis, Thy1, Tia1, Tle5, Tln1, Tmbim6, Tmsb10, Tmsb4x, Tnfaip8, Tnk2, Top2a, Top2b, Tor1aip1, Tox, Tox2,
Tpm3, Tpm4, Tpt1, Tpt1-ps3, Trac, Tram1, Trbc1, Trbc2, Trbv12-1, Trib2, Trip12, Trp53inp1, Trpc4ap, Trrap, Tsc22d4, Ttyh3, Tuba1a, Tubb5, Txnip, Ubb, Ubc, Ube2h, Ube2s, Ubr4, Ubr5,
Ucp2, Usp25, Usp3, Usp34, Utrn, Vim, Wasf2, Wdr1, Wdr26, Wdtc1, Wipf1, Wnk1, Xrn1, Ywhaz, Zap70, Zc3hav1, Zfp36l2, Znrf1

Down-regulated or lower (498):
Abcf2, Acaa2, Acaca, Acan, Aco2, Adgrg1, Adsl, Ahctf1, Ahsa1, Aldh1b1, Amd1, Anapc1, Anp32b, Anp32e, Anxa11, Apex1, Apobec3, Arhgef10l, Arpp21, Arsi, Asxl1, Atad2, Atf4, Atic, Atp1a1,
Atp5f1a, Atp5f1b, B2m, Baz1b, Bclaf1, Bmp7, Bop1, Brd3, Btf3, Bub1b, Bzw1, C1qbp, Cacybp, Cad, Canx, Caprin1, Cbx5, Ccdc18, Ccdc50, Ccnd1, Cct2, Cct3, Cct4, Cct5, Cct7,
Cct8, Cd24a, Cd3g, Cdc42ep4, Cdca7, Cdk2ap1, Cdk4, Cdk6, Cdt1, Cdv3, Celf1, Chchd2, Chchd3, Chtf8, Cluh, Cmah, Cnbp, Cpsf1, Cpt1a, Cse1l, Ctnnb1, Ctnnd1, Cyc1, Cym, Nopchap1,
Ddb1, Ddx1, Ddx21, Ddx39b, Dhx15, Dhx9, Dkc1, Dnmt1, Dntt, Dock1, Dtl, Dut, Ect2, Eef1b2, Eef1d, Eef1g, Eef2, Eftud2, Eif1ax, Eif1a, Eif2s1, Eif2s2, Eif2s3x, Eif3a, Eif3b, Eif3c,
Eif3d, Eif3e, Eif3g, Eif3i, Eif3l, Eif4a-ps4, Eif4a1, Eif4b, Eif4g1, Eif4h, Eif5a, Elfn2, Eprs1, Erh, Etf1, Fam169b, Fasn, Fbl, Fem1b, Fkbp4, Fkbp5, Fh1, Fth1, Ftsj3, G3bp1,
Gapdh, Gars1, Gart, Gcn1, Gfra1, Gid4, Glrx3, Gm10123, Gm10275, Gm13394, Gm15459, Gm15500, GM20390, Ahcyl, Rps7-ps3, Gm7536, Gnl3, Got2, Gspt1, Gsr, Gtf2i, Gzma, H1f0, H2-T10, H2-T22,
H2-T3, H2az1, Hdgf, Hdlbp, Heatr1, Hells, Hint1, Hirip3, Hivep3, Hmga1, Hmga1b, Hmgb1, Hmgn5, Hnrnpa0, Hnrnpa1, Hnrnpc, Hnrnpm, Hnrnpu, Hsp90aa1, Hsp90ab1, Hspa4, Hspa5, Hspa8, Hspa9, Hspd1,
Hspe1, Hsph1, Huwe1, Iars1, Idh2, Igf1r, Igfbpl1, Il2ra, Il7r, Il9r, Immt, Impdh2, Ints1, Ipo5, Ipo7, Itga4, Itga9, Itgb1, Itpr1, Josd1, Kars1, Kat2a, Klf3, Kmt2a, Kpnb1,
Laptm4b, Larp1, Larp4, Ldha, Lmnb2, Lrpprc, Lrrc59, Ly6e, Lyar, Mat2a, Mcm2, Mcm3, Mcm5, Mcm6, Mcm7, Metap2, Mga, Mia2, Mib1, Mif, Mogs, Morf4l2, Mprip, Mpzl2, Mroh1,
Msh2, Msi2, Mtap, Mtf2, Mthfd1, Myb, Mybbp1a, Myc, Myh10, Myo10, Naa15, Naa50, Naca, Nap1l1, Nars1, Nat10, Ndrg1, Nedd4, Nme2, Noc2l, Nolc1, Nop2, Nop56, Nop58, Notch1,
Notch3, Npm1, Nrp1, Nsun2, Nt5dc2, Nucleolin, Nudc, Nup188, Nup205, Odc1, Pa2g4, Pabpc1, Pabpc4, Paics, Palm, Parp1, Patz1, Pcbp1, Pcna, Pdgfrb, Pdxk, Pebp1, Pfas, Pfkl, Pgam1,
Pgk1, Phb1, Phb2, Phgdh, Pitrm1, Pkm, Plxnb2, Pola1, Pold1, Polr1a, Polr1b, Ppa1, Ppat, Ppia, Ppid, Pprc1, Prdx1, Prmt1, Prmt5, Prmt7, Prpf19, Prpf8, Prps2, Psat1, Psmd2,
Psmd3, Ptbp1, Ptcra, Ptges3, Ptgfrn, Ptk7, Ptma, Ptp4a3, Ptprf, Qser1, Rack1, Rad23b, Rag1, Ran, Ranbp1, Ranbp2, Rangap1, Rars1, Rbm17, Rcc2, Rdx, Rnf187, Rnf213, Rpl10, Rpl10a,
Rpl11, Rpl13, Rpl13a, Rpl14, Rpl15, Rpl17, Rpl18, Rpl18a, Rpl19, Rpl21, Rpl22, Rpl23, Rpl23a, Rpl24, Rpl26, Rpl27a, Rpl28, Rpl28-ps1, Rpl29, Rpl3, Rpl3-ps1, Rpl30, Rpl31, Rpl32, Rpl35,
Rpl35a, Rpl36, Rpl36a, Rpl37, Rpl37rt, Rpl38, Rpl39, Rpl4, Rpl41, Rpl6, Rpl7, Rpl7a, Rpl7l1, Rpl8, Rpl9, Rplp0, Rplp1, Rplp2, Rps10, Rps11, Rps12, Rps12-ps3, Rps13, Rps14, Rps15,
Rps15a, Rps16, Rps16-ps2, Rps17, Rps18, Rps19, Rps2, Rps2-ps10, Rps20, Rps21, Rps23, Rps23-ps1, Rps24, Rps25, Rps26, Rps27a, Rps28, Rps29, Rps3, Rps3a1, Rps4x, Rps5, Rps6, Rps6-ps4, Rps7,
Rps8, Rps9, Rpsa, Rrm1, Rsl1d1, Runx1, Ruvbl1, Ruvbl2, Scn2b, Sell, Serbp1, Serinc3, Set, Sf3b3, Sfpq, Sfxn1, Sh3bgrl, Shmt1, Shmt2, Skp2, Slc11a2, Slc16a1, Slc25a3, Slc25a5, Slc29a1,
Slc38a2, Slc7a1, Slc7a5, Slfn9, Smo, Snrnp200, Snrpb, Snx5, Sod1, Spats2, Srm, Srp68, Srsf1, Srsf2, Srsf3, Ssrp1, St13, Stip1, Strap, Supt16, Syncrip, Tagln2, Tardbp, Tars1, Tcof1,
Tcp1, Tfrc, Tkt, Tmed5, Tmem131, Tnfrsf8, Tnfsf10, Tnpo1, Tns3, Tomm20, Tomm70a, Trp53, Tpi1, Trf, Trim28, Tsc22d1, Tsr1, Tuba1b, Tut4, Txn1, U2af2, Uaca, Ubap2, Uck2, Uhrf1,
Umps, Usp10, Usp24, Usp9x, Utp20, Vars1, Vdac1, Vgll1, Wdr25, Wdr43, Wdr77, Xpot, Xrcc6, Yars1, Ybx1, Ywhae, Zbed4, Zc3h7b, Zfp704, Zfp706, Zmiz1, Zfp106
